DOK6
Homo sapiens, Harmonizome dataset LINCS L1000 CMAP CRISPR Knockout Consensus Signatures

docking protein 6. DOK6 is a member of the DOK (see DOK1; MIM 602919) family of intracellular adaptors that play a role in the RET (MIM 164761) signaling cascade (Crowder et al., 2004 [PubMed 15286081]).[supplied by OMIM, Mar 2008] (NCBI Entrez Gene Database, 220164)

Link: https://ncbi.nlm.nih.gov/gene/220164
Set type: gene perturbation
Association: gene-gene associations by differential expression of gene A following perturbation of gene B
Measurement: gene expression by L1000 assay

Increased expression (250):
RPS4Y1, EIF1AY, KDM5D, TMSB15A, OLFM1, ZBTB18, SPC25, AKR7A2, PCP4, MGP, POLE2, PAN2, ALDH1A2, CST3, FBXO5, NUSAP1, NTS, DCXR, DDX3Y, RACGAP1, KIF20A, GPM6A, HMGB3, GET1, NCAPD3,
BIRC5, DLGAP5, CLU, FASN, IMPA2, KRT19, CPVL, PGC, LPCAT1, GSTA4, REG3A, COL1A2, DES, TBL1X, DEFA5, ANXA6, GLB1L2, GLUL, BMP4, LMNB1, PRIM1, CETN2, AKAP7, FXYD6, MAD2L1,
GINS2, E2F8, KIF18B, NMU, THYN1, LYZ, LBR, HADHA, NEIL3, SPA17, RBBP8, SAC3D1, NEK2, AGR2, FOXF1, TMEM14A, ELOVL6, SCD, SLC37A4, CYP3A5, CCNF, SNX10, C7, SKP2, PSRC1,
BCHE, SLC24A3, RPA3, YEATS4, HS3ST1, HLA-DPA1, MYBL1, NES, DBF4, IGFBP1, SPARCL1, TMEM106C, INSIG1, SAP30, LGR4, DCK, RARRES1, FHL1, FBXO11, PIMREG, NIPSNAP2, COQ2, ELP5, CENPX, NDC80,
CFD, RAD51AP1, PRKCB, FOXM1, KIF23, PPA2, CD99, REG1A, TRMT5, H2AX, RERE, ALDH3A1, COL4A3, OIP5, TOP2A, MBOAT7, CDKN3, ACACA, PAGE4, SUB1, SHCBP1, PRC1, ACTC1, TFF3, CDCA4,
LACTB2, SRC, PBX1, RPA1, ESPL1, KLHL23, MRPL12, ABCC4, SACS, NPM3, CKAP2, HMGB2, CDC7, NUDT11, AURKA, HDHD5, UBE2S, STMN1, DLG5, EFHD2, MSANTD2, CDK1, NETO2, EFNB3, FABP6,
ADAM9, CDC45, CDC42EP4, FGFR3, CD302, MCM3, KIF15, ABHD2, CCNB2, GTSE1, THAP12, SORL1, PDZK1, CDKN2C, ICMT, LMO2, TMEM38B, OGFOD3, NHERF1, SUV39H1, PXMP2, DUSP2, TNNT1, OLFM4, DEFA6,
SPAG5, KIF11, PLPPR1, LGR5, NOVA1, NCAPG, RANBP1, EPS8, CKS1B, CBX6, CDT1, SLC27A2, TLR4, REG1B, LSM5, NCAPH, RAMP1, ZNF443, CIT, ATP1A2, CPS1, MYO5C, KIF14, SCARA3, ACAD8,
NR2F1, TACC3, ATF1, COMMD8, PCNA, PGD, SLC3A1, SAXO6, TYMS, EPAS1, TST, KANK2, TSEN34, PEX11A, CDCA3, POLD2, ITGB3BP, ABCB6, RESF1, CCNA2, MPHOSPH9, FEN1, NPTX2, FBXO21, BAD,
TARDBP, TMEM100, HSD11B1, NHS, RAPSN, CXCL6, TTK, KIAA0232, GNAL, DCPS, TRAPPC4, RYR1, CDC25C, CAMKK2, CDK19, SLC35A1, NT5DC2, GOLGA8A, PROM1, GSTT1, CNR1, AKR7A3, ADGRL3, CCND2, CEP55

Decreased expression (250):
XIC KRT14 IFI27 CDKN1A THBS2 HTRA1 SLPI ISG20 PEG10 ADM DNAJA3 AQP3 DIPK1A RELB KRT7 HSPB1 GPRC5A THBS1 KRT17 HSPA1A WDR7 BTG2 DNAJB2 ATF3 KRT6A
S100A8 KRT23 CCN2 KRT16 CARMIL1 HMOX1 SSBP2 SGCE ZNF91 MX1 BEX4 IFIT3 SFRP4 GADD45A TUBA4A MVP SCGB2A1 COG7 DSP TNFSF10 CTSD FABP4 PERP AHNAK2 RFTN1
IFIH1 DDX21 H2BC5 IFI6 NVL HSPA2 POLDIP2 H2AC6 INHBA OPTN STXBP2 FN1 RND3 LAMC2 GNAS CLIC5 PLIN2 MFAP5 SLC39A8 SNAI2 KLF6 EHF BCL3 S100A7 IFI44L
LITAF AMIGO2 BHLHE41 RSAD2 TNFRSF12A SERPINB5 TMEM45A CMAHP EIF5 IL32 TIPARP JUNB MT1X SIK1 NT5E ABLIM1 CLTB KLF5 PPL SLC2A1 CYB5R1 CFB DCN EIF2S3 ETHE1
CA12 HSP90AA1 ROBO1 CRYAB MAP7 LUM STAT1 TGFA KRT6B ECM1 PMAIP1 SCGB2A2 GJA1 TPD52 SLC17A5 TUBB2B LAMB3 SP110 CHAC1 SWAP70 TPM4 UQCRH CXCL14 MFAP3L RBM34
DEPP1 SPRR1B KLK10 BAX ZMAT3 CTSK WDR26 CD55 ELF5 IRF1 ISG15 SMC1A TACSTD2 STAT3 OAS3 SAT1 KLHL24 LMCD1 RGS16 CAST OLFML2A RTCA RIPK2 MYO6 CEACAM1
ITGBL1 AVPI1 LRRC8D MAFF RGCC MT1F PLAU PIK3IP1 CLDN10 SLC31A2 PHLDA2 GPM6B CRELD2 THBD AKIRIN1 KRT5 DNAJB9 RRAGC TM4SF1 OSBPL10 SAMD9 FNDC3B ABCG1 TMEM59 MMP11
GRAMD2B SLC18A1 MAP1LC3B TMEM140 PARP12 ATP6V1H MBOAT2 PRSS8 MKNK2 KCNN4 SERPINE1 TFRC DNAJC6 MFGE8 RASGRP3 POU2AF1 CYP27B1 KRT81 OAS2 SP100 CCN5 KLF9 RAB9A MX2 PLAUR
KLF2 HERC6 PI3 USP9X VAMP2 WIPI1 AOC1 RRAGD PPP1R15A NMRK1 IFIT1 MAP7D1 ARMCX3 MT1G MME MYH9 ELL2 ELOVL1 CRISP3 MYO1E DEPTOR CEBPB IPO13 BAMBI CA2
ITGA3 MAST4 EMP1 AKAP9 COL9A2 DDIT4 ITGA6 TUFT1 TMBIM1 HSD11B2 DNAJC12 SUGCT TAP1 MYH10 SPOCK2 RTN4 LGALS3BP SCNN1B ID3 TARBP1 FXYD3 DOCK9 CD37 PDZK1IP1 TP53I3
